Organism: Homo sapiens
Source: Harmonizome dataset LINCS L1000 CMAP Signatures of Differentially Expressed Genes for Small Molecules
Set type: small molecule perturbation
Association: gene-small molecule associations by differential expression of gene following small molecule perturbation
Measurement: gene expression by L1000 assay

Increased expression (181):
RND3, ATF3, ELANE, ADGRG2, MT1G, MT2A, HYOU1, TMEM100, DHDDS, GDF15, EDEM1, CDK2AP2, GADD45A, TPBG, LGALS1, SERPINE2, TMEM214, SLC2A6, ARMCX3, HSP90B1, THBS2, S100P, LTF, RHOB, ERP44,
FICD, DNAJC3, IARS1, ARF4, TIMP1, SLC38A10, IGHA1, HSPA5, GFPT1, SLC3A2, NANS, GOLGA2, TMEM45A, GMPPA, TRIM2, SLC1A4, CXCL8, PGM3, ASS1, MT1X, TNFAIP6, ASNS, DNAJB9, HBD, S100A9,
CHAC1, SLC33A1, VEGFA, COMP, TPD52, CSTA, CYP51A1, MPO, LIPA, TFPI, CD55, TXNIP, NIBAN1, DHRS2, SEC61B, MT1F, GOLT1B, SLC31A1, CFD, NUPR1, EIF2AK3, CALU, VTCN1, SERP1, TRAM1,
GARS1, INSIG1, SLC7A11, HES1, STC2, SEC13, FKBP14, TES, KRT23, CKAP4, P4HB, NUCB2, DNAJC10, KDELR3, SEC24D, PHGDH, TMED2, GOLPH3L, AGR2, PIP5K1B, PMAIP1, CCND2, G0S2, WARS1, PCK2,
SNAPC1, CREB3L2, DAD1, PSPH, MAGED1, TNFAIP2, MANF, CLIC4, UAP1, PDIA6, RBP4, SSR1, OSER1, SEC22B, MSMO1, ARHGEF2, FADS2, ICAM2, IFRD1, GABARAPL1, S100A12, EIF4EBP1, WFS1, GORASP2, USO1,
DHCR7, MYC, CCNG2, VIM, GRB10, CD24, CA1, BHLHE41, HSPA13, LIPG, CLCN4, WDR45, HSD17B12, UFM1, FKBP11, ATP6V1G1, KDELR2, PDIA4, RARRES1, DUSP1, CRELD2, EIF5, CEBPG, TRIB3, MT1H,
CHI3L1, GLRX, STT3A, DDIT4, MT1HL1, CTH, 1060P11.3, SEC23B, RRBP1, TMEM39A, RHOQ, PSAT1, NNMT, WIPI1, HMOX1, BET1, PCSK5, FNDC3B, DDIT3, HMGCS1, TSC22D3, ZBED2, VCAN, HERPUD1, ATF4,
SHMT2, IGFBP5, RABAC1, NFIL3, CDKN1A, SDF2L1

Decreased expression (34):
- MEIS1 (Meis homeobox 1)
- CCND1 (cyclin D1)
- GRIA2 (glutamate ionotropic receptor AMPA type subunit 2)
- PLEKHA5 (pleckstrin homology domain containing A5)
- NR2F2 (nuclear receptor subfamily 2 group F member 2)
- CDK2AP1 (cyclin dependent kinase 2 associated protein 1)
- DLK1 (delta like non-canonical Notch ligand 1)
- SLC5A3 (solute carrier family 5 member 3)
- ASAP1 (ArfGAP with SH3 domain, ankyrin repeat and PH domain 1)
- STMN1 (stathmin 1)
- PLXNA1 (plexin A1)
- GATA2 (GATA binding protein 2)
- HPGD (15-hydroxyprostaglandin dehydrogenase)
- ACTG2 (actin gamma 2, smooth muscle)
- PRRC2C (proline rich coiled-coil 2C)
- FGFR3 (fibroblast growth factor receptor 3)
- ENPP2 (ectonucleotide pyrophosphatase/phosphodiesterase 2)
- TUBB2A (tubulin beta 2A class IIa)
- IGFBP7 (insulin like growth factor binding protein 7)
- C7 (complement C7)
- NRCAM (neuronal cell adhesion molecule)
- ATF5 (activating transcription factor 5)
- CTSH (cathepsin H)
- MECOM (MDS1 and EVI1 complex locus)
- RPP38 (ribonuclease P/MRP subunit p38)
- PODXL (podocalyxin like)
- LAPTM4B (lysosomal protein transmembrane 4 beta)
- ZWINT (ZW10 interacting kinetochore protein)
- TBC1D4 (TBC1 domain family member 4)
- BEX3 (brain expressed X-linked 3)
- TNFRSF21 (TNF receptor superfamily member 21)
- PFKP (phosphofructokinase, platelet)
- A2M (alpha-2-macroglobulin)
- GSTM3 (glutathione S-transferase mu 3)

Gene list: BRD-A64290322_-666_MCF7_6.0_h_10.0_um
